Organism: Homo sapiens
Source: Enrichr library LINCS L1000 Chem Pert
Set type: genes differentially expressed after treatment with a drug or compound
Resource: https://clue.io/

Up-regulated or higher (167):
RPA2 ZBTB24 ITGB4 DIMT1 IFI44L OR7C1 IDH3B PRDM2 DTNA CD40 PRDM4 MAB21L1 PROM1 KCND3 NRF1 NCR3 TANC2 MAP3K7 LRTM1 MT1G ZNF329 MAP2K2 NR4A3 PREPL PPIA
PPP2R5D LHCGR MEIS3P1 DPT ATXN10 MIS18A NPR1 ADAMTS8 ITGA10 ATP6V0A1 HAVCR1 NOS2 TM4SF1 IGKC IL16 KCNMA1 CPSF7 NOX4 TMEM161A CHML LRFN4 CARD8 HNRNPA3 CCL17 MAP4K5
CD44 MSX1 TADA3 PPP1R7 HSPA1L XBP1 TAPBPL IL17RC FERMT2 RAB3GAP1 RETSAT JAK3 ITPR1 C11orf71 TBX2 NPRL3 HUNK IGF2R TOX4 KCNJ12 UCP3 DDX31 NASP ARHGAP33 NR0B1
TGM2 RPAIN NRTN ITGA2B LOXL2 AAGAB OLFML2B ARHGAP35 INTS9 TJAP1 CCDC59 HSPG2 ZWILCH DLEC1 NPAS2 LTBP4 TCF3 FAM234B ITPK1 PTMA PNP KIF18B PLXNB2 DTX2 ARHGAP19
SULT1E1 ESR1 RENBP EN1 HTR5A ITGA1 NPAS1 SLC14A2 ITM2B ADRA1A MAPRE3 TCP10L3 NRP1 MTMR4 OGT NBR1 CCND2 ERG ITCH NPTN PRDM5 NEU2 LMO4 AFF1 SYNRG
CHD8 ATF5 PRPF18 MPP3 PTPRC PPFIBP2 PRNP ZNF148 DPYSL4 LOX KNG1 CYP51A1 JUN LOC100508797 KRT19P2 PRCP AGER FBXO24 QKI IFNW1 CARMIL1 PIP4K2A INF2 NR0B2 ZNF492
CXCR5 KRIT1 NR4A2 HMOX1 WFDC8 IBTK TMEM106C HTR3A CDK10 CCNC TALDO1 TCF12 PYY MTMR7 HUS1 IL22RA1 CLCNKB

Down-regulated or lower (106):
ABCG1, ABHD2, ACOX1, ACRV1, ADCY2, ADH7, ADM, AGK, AKR1C1, AKT3, ALDH6A1, ANKRD12, AP3S2, APBB2, ARF1, ARPP19, ATP2A3, ATP2C1, ATXN7L1, AURKA, B3GALT1, BABAM2, BBS4, BRCA2, BTC,
CAPNS1, CAPRIN1, CARD10, CASKIN2, CASP3, CCDC33, CCDC40, CCL5, CCNH, CCNL1, CD33, CD47, CD81, CENPC, CENPM, CHD3, CHIC2, CIAO3, CIB2, CLN3, COBL, COMT, CPNE6, CRB1, CRY1,
CRY2, CSN3, CSNK1G1, DCP1A, DDR1, DENR, DIAPH1, DSP, EEF1D, EHD1, EIF1AX, ELK4, EML3, EP300, EPB41L1, ERAP1, ESRRA, ESS2, FBXO11, FBXW7, FERMT2, FKBP4, GABRA4, GATA3, GGCX,
GLUD2, GNAO1, GRB10, H3C11, HAND2, HDAC2, HEG1, HNRNPH2, HROB, INPP1, JMJD6, LAGE3, MAP4K4, NPC1, NR1I2, PAFAH1B3, PGM1, PROS1, PSMD2, RAB27A, RAC2, RPS6KA1, SCP2, SESN1, SOX11,
SPEN, STAT5B, TRIB1, TSPAN3, USP14, ZMIZ1

Gene set: CPC009 A549 24H-BRD-K81814927-10.0
